Organism: Homo sapiens
Source: Enrichr library L1000 Kinase and GPCR Perturbations
Set type: genes differentially expressed after knockdown, knockout, mutation or overexpression of the named gene
Resource: https://clue.io/

Up-regulated or higher (300):
FLJ11710, ING4, GUCY2F, CDK2, NPY6RP, USP10, SCAND2P, BTNL2, KIAA1614, GBX1, ZFR2, PTGS2, CHD2, CNR2, CLCN1, IL5RA, DGKG, PPARD, ZNF215, GOLGA6A, RHO, GHR, SGCD, RSPH6A, C8ORF60,
DLGAP2, GNL3LP1, NUP88, ZKSCAN8, GLI2, G6PC2, RGS6, ATF7, BAZ2A, SIK2, SPAM1, POM121L2, ERN1, CHRNE, HFE, TRPV5, TRBC2, TIMM8A, SIRT3, SETDB1, INPP4A, RPS28, HINFP, ZFHX2, PGK2,
CACNA1I, PIK3C3, C1orf159, IFNA21, GAB1, CCT8L2, IKZF4, KIAA1654, EPM2A, THRB, FSTL4, CHRNA10, AVPR1A, PCDHA2, LENEP, CYLC1, KIR2DL4, MED25, EMX1, TECTA, DXO, TERT, SYN2, PSG9, GJA9,
PSG2, CEACAM3, AOC4P, SCRN3, PRAMEF10, KCNB2, AVPR1B, RHPN1-AS1, ADAMTS13, IFNA10, HEYL, PVT1, TMEM242, LOC284244, CHRNG, LINC02249, ULBP1, AQR, DLGAP1, SIGLEC6, DBF4B, SP2, CNOT4, RRN3P1, ANP32A-IT1,
OR1D2, GSTT4, LOC441204, NEUROD2, ZNF324, BTNL3, CEP295, DGCR2, HLA-DMA, ZNF280B, ZNF154, KDM8, ST20, CYSLTR2, PRPS1L1, ZNF75D, TGFB3, ACKR5, GRIN2A, NMBR, CNTN2, TRIM48, ZNF235, DFFA, MTOR,
RNF2, PRUNE1, TAS2R14, OPRK1, RFX3, TRAF6, CHAT, RXRB, POU6F1, ADORA1, MAN2C1, DPF3, LOC100130741, PAX3, NF1, C3orf36, NPHP1, KIR2DS4, SNX15, KCNAB3, ZNF362, CDK3, TEX13A, ZNF695, AKT2,
LFNG, KLHL35, TBC1D17, CFAP74, BTG4, CFAP70, KALRN, DIAPH2-AS1, HCG4B, LRRC37BP1, ASMTL-AS1, DNAH3, F2RL3, DMWD, HYDIN, KCNJ6, HCN4, COLEC10, PRKACG, TOP3B, NCR2, KIR2DS2, KIR3DL1, NFKB2, SMNDC1,
ANKMY1, LINC00652, PRY, ADGRE3, ZNF473, RPS6KA6, PRKD1, NYX, FGF6, DRD2, KIF17, XCR1, OR10H3, BTN2A3P, POLR1HASP, PHLDB1, NDOR1, TAF4B, SNX29, PCDHGC3, ZZEF1, UNC5C, TAFAZZIN, PAX4, AP3S2,
MAP2K5, LMX1B, FLJ20712, KIR2DS1, PTCD2, RDH8, NPY2R, GRM5, YWHAH-AS1, CHRNB4, LOC100131510, PEX11A, FLT4, IRF2BP1, SCAPER, IFT122, OR7E24, NOS1, DELE1, BPNT1, ADAM20, TMLHE, GPR173, MMACHC, ZNF74,
POM121L9P, NAA40, PSG11, FFAR3, MCF2, IGHG1, LPAL2, EFR3B, CMKLR1, ESS2, CETN1, MC3R, PKNOX2, CEACAM4, ASCL3, DRICH1, TAF1C, PAX1, ADAM22, KCNG1, NPAT, MANEA, ZNF335, SLC22A14, TBX1,
UBXN1, DTX3, PCDHGB5, DHX57, C2CD2L, DKFZP434A062, ARHGAP33, CNR1, GRIP1, RIC3, GMEB2, MARK2, PCDHGA9, RARB, FBXW4P1, CCDC33, C5AR2, TEX15, TAF9B, IQCE, ADAM5, BTN2A2, U2AF2, MAU2, OR2S2,
OR1A2, RPL18, MIER2, SLC39A9, FAM66D, LYZL6, TCP11, RPL10, MC2R, MKRN7P, NRF1, CACNA2D1, ZNF132, LOC100506571, DNAH2, OR7C1, KRT83, RPL28, MED14, PKDREJ, CIB2, ATXN8OS, SLC5A5, GPR50, TAF6L

Down-regulated or lower (300):
TNIP3, NIN, FBXO24, PSMD4, CSNK1A1, EVI5, IARS2, RPL11, ANP32CP, CTNNA1, IFNA2, COLQ, CHD4, NRBP1, ZNF81, SOCS1, ZC3H13, BRD8, LARS2, DNAJC16, GOSR1, LINC01963, NIPSNAP1, USP32, IKBKG,
BLVRA, CCAR2, RAD51B, PSME1, UNC93A, SQSTM1, TNIP2, ZBTB7C, LIMK1, S100A13, GOLGA4, RPL23A, PDS5A, PCYT1A, RPLP1, PKN1, KSR1, MPHOSPH10, CDY1, DTNB, GPR107, CCDC51, RSRC1, KRTAP9-9, SUPT20H,
TTTY2, BRF1, THOC5, HNRNPU, ITGB1BP1, LOC100287387, MACF1, MUSK, MRPL52, FAM168B, H4C7, RRBP1, FAM32A, WNT3, LOC1720, SNX6, PFKFB4, RPS27, NSFL1C, UPF3A, EBNA1BP2, KISS1, ZNF205-AS1, IGF2R, TFIP11,
AKAP8, MYH6, ATXN3L, RPL14, EPRS1, CMKLR2, COPB1, PRKCA, HADHB, TADA3, CNOT9, SIKE1, CUL2, GTF2E1, RCAN3, GDF15, CLCC1, SIL1, COPB2, RAE1, DDO, RPL32, NUDC, CLUL1, DAG1,
MYH7B, BMP8B, TLE6, CNDP2, MLNR, TUBB6, SMARCC1, FGF8, OARD1, PTPA, ITGB1, RBM26, ZBTB1, PPCS, PKD2L2, ICMT, HLCS, OSBPL11, HOXB8, NIPBL, STMN1, PRODH2, ITCH, RPL24, DRD3,
KDSR, CPEB3, PSMG1, MYO7A, RAD23B, DNAJC8, ALKBH4, SEMA3B, NUDT13, RGS12, ESR1, PCBD1, RNASEH1, CEP250, INVS, USP22, H2AC4, TUBG2, ACTR2, KNL1, MRPS10, FKBP15, IBTK, PCM1, RPL19,
HES2, FBXO4, EIF2S2, ESF1, PATJ, MYH15, PYCR1, TIMP1, RPLP0, H3-4, POU3F4, TP53AIP1, OR10C1, SLC9A7, TRPV1, HABP4, SGPL1, DUS4L, ZNF41, EEF1G, PES1, TCAF1, AGFG1, RPN1, NCBP1,
ONECUT2, IGH, CREG1, GLRA1, PPM1G, PPIAL4A, HSP90AA1, RPS6, STAMBP, NAGLU, MYH13, AGO1, CSTF1, C22orf46P, GLE1, WDR82, EBI3, MAP4K4, HSPB1, GFPT1, MRPL41, PRKAA2, PSMC1, AIMP1, ASMT,
STX4, SETD2, ZNF440, BUD31, RPL37, PKP4, RPS3A, AFG3L2, FOXL1, SNX4, MAP4, SSTR1, SERGEF, PEX13, RPL12, PPIG, XYLB, RAB1A, LRRC42, KRTAP1-3, MUL1, SRP72, SEC23IP, RBP3, SNW1,
FAM215A, RRP1B, KCNK13, GPR68, PDE12, SNRPB2, KANK2, RPS13, COPG1, SOX1, DDX1, NSL1, RPLP2, ZNF556, PVR, LOC729164, F10, LAMP1, TSR3, PARN, RNMT, CNOT8, PTPN12, RPL6, MATR3,
ZBTB14, SLC25A46, DYNLRB1, SOX14, ARHGEF11, ERCC5, IL10, MTRF1, OTUD7B, UCN, LTB4R, NRDE2, SLC50A1, SENP5, ETV2, KHDRBS1, EIF5B, OTOF, B2M, RPS27A, CDKL5, FLJ13224, VAPA, REST, ADGRB1,
ADSL, WAPL, OSGIN2, YWHAQ, STK4, BECN1, PSMB5, ABRAXAS2, CNP, RPL21, CDC23, RTCB, GOLGA2P5, CLTC, ANKRD1, COASY, LMAN2, ITSN1, POFUT1, TAS2R7, POU1F1, KAZALD1, NOP14-AS1, GOLGA1, ZKSCAN5

Set: NRBP1 knockdown 96h HEPG2
